Organism: Homo sapiens
Source: Enrichr library Table Mining of CRISPR Studies
Set type: hits from tables of published CRISPR screens

Genes (72):
TERF1 TRIM35 SOX9 GTF2I ZFP42 LHX1 GATA2 EP300 SPEN GABRP ATRX MT1X CXCR4 VTCN1 MYCT1 SOX4 ZIC2 ZSCAN10 CST1 HNF4A HAND1 GSC KLHL6 ZNF264 ZFHX4
ZNF93 PAPPA2 GATA6 SNAPC1 TNFSF10 KLF8 HAPLN1 PECAM1 GATA3 MAPK10 PAX3 LEFTY1 MTUS2 FOXQ1 POU2AF1 POU5F1 ERBB4 AKAP9 PCM1 ZNF708 ZNF273 MYSM1 IFI16 OTX2 EPAS1
DNMT3B CER1 FOXA2 EOMES PAX6 MAP2 GNG11 LEFTY2 GDF3 GATA4 SOX2 DLK1 CD34 PMAIP1 TRIM55 SOX17 BPTF GTF2E1 CNMD NFE2L2 PRDM14 IGFBP3

Set: Supplemental, PMC4989499 (Tablesupplemental)
Study: PMC4989499
